Organism: Mus musculus
Source: Enrichr library Gene Perturbations from GEO
Set type: genes differentially expressed after knockdown, knockout, mutation or overexpression of the named gene
Resource: http://www.ncbi.nlm.nih.gov/geo/

Up-regulated or higher (219):
1110002J07Rik, 1500009L16Rik, 1700012B09Rik, 2310035P21Rik, 2610027H17Rik, 4933414I06Rik, 5230400M03Rik, 5330421C15Rik, 5830407P18Rik, 5830469G19Rik, 6030499A19RIK, 6720473M11Rik, 7030407O06Rik, 9530049O05Rik, A530064D06RIK, A830091E24, Aatk, Acsl1, Adrb2, Aif1l, Aldh1a2, Aldh1a3, Alyref2, Amdhd2, Ap3s1,
Arf5, Arfgef2, Arhgap8, Atf7ip, Atp6v0d2, B130040O20Rik, Batf3, C530043K16Rik, C79468, Camkk1, Canx, Cbfa2t3, Ccl24, Ccnd1, Ccnf, Cd24a, Cd53, Cd96, Cdk5r1, Chst13, Ciart, Cipc, Cldn1, Clec2d, Cog3,
Cpa3, Cpeb1, Cpne2, Cst7, Cxcl2, Cxcr6, D930017J03Rik, Ddx3y, Denr, Dera, Dnajb9, Dscc1, Dync1li1, Ear1, Ear10, Ear3, Ear6, Ear7, Edn1, Efcab7, Efr3b, Egr1, Eif2s3y, Elf2, Eml1,
Emp1, Endou, Hlf, Esco1, Esx1, Exo1, Fcmr, Fnip2, Fubp3, Gadd45a, Gata3, Gfi1, Gfi1b, Gimap1, Gpsm1, Grhl1, Gzma, Gzmb, H2-Q1, H2bc18, Hebp1, Hells, Hoxa11, Hpgds, Hsd3b6,
Hspa1a, Hspa1b, Hspa5, Hsph1, Icos, Id2, Igf2bp2, Ighv1-77, Il2rb, Il4, Impact, Irag2, Irf2bp2, Jund, Kctd12, Kdm5d, Klf10, Klra15, Klra16, Klra17, Klra7, Krt27, Lcor, LOC382693, Lonrf1,
Loxl3, Lsm5, Metrnl, Mgl2, Mir22hg, Mmd, Mpp4, Ms4a1, Myb, Mylk4, Nceh1, Ndufaf6, Nefh, Npm1, Nrgn, Nsl1, Ntn5, Nup37, Osgin2, P2ry10, Pcyt1a, Pdcd1lg2, Perp, Pla2g5, Polr2a,
Pou2af1, Ppm1n, Prg2, Proscos, Ptpn22, Pwp1, Ranbp2, Rasgef1a, Rasl11b, Rbm39, Rbm45, Rel, Retnla, Rgs13, Rhox5, Rilpl2, Rnase2a, Rnf125, Rps6ka2, Ryr1, S1pr5, Cd36, Scrg1, Sec22b, Sec24a,
Sema4f, Sema7a, Sephs2, Spp1, Sh3bp5, Slc23a2, Slc26a11, Slc39a4, Slc40a1, Slc6a12, Slc6a13, Slc6a6, Slc7a11, Srsf5, St3gal5, Stambpl1, Stra8, Sult1c2, Tal2, Tcf7, Tfrc, Thbs1, Tmem154, Tmem38b, Tnfrsf11b,
Tnfrsf13c, Tox, Trap1a, Treml6, Trim36, Trpm2, Tsnax, Tspyl3, Umad1, Unc93a, V165-D-J-C mu, Wfs1, Wwc1, Xcl1, Xlr3c, Xlr4b, Yipf4, Zbtb1, Zdhhc18

Down-regulated or lower (381):
5031425E22Rik 9430027B09Rik 9430040K09Rik Abca1 Abcc3 Adamts7 Adcy4 Adgra3 Ahsg AI661453 Aif1 Akr1b8 Aldoc Ambp Angptl4 Antxr1 Aoc3 Apod Aqp1 Areg Asah1 Aspn Atg7 Atp6v1e1 Batf2
Bend4 Blvrb Bmp1 C1qa C1qb C1qtnf7 C1ra C1s1 C2 C4b Cacna1g Cald1 Calml4 Casp4 Cbr2 Ccdc17 Ccl12 Ccl5 Ccn1 Ccnjl Cd163 Cd1d1 Cd209f Cd248 Cd34
Cd38 Cd5l Cd72 Cemip Cemip2 Ces2g Cfap69 Cgref1 Chil3 Chil4 Chst7 Clec12b Clec1b Clec2m Clic4 Clic5 Clmp Clu Col18a1 Col1a1 Col1a2 Col5a1 Col5a2 Colec12 Cp
Cpz Crabp1 Creb3l3 Creld1 Crtam Csf2 Csf3 Csgalnact1 Csrp2 Ctla2a Ctsc Ctse Ctsk Ctss Cxcl11 Cxcl12 Cyb561 Cyp2f2 Cyp4v3 Cyp7b1 Cysltr1 Dbx2 Ddah1 Ddit4 Depp1
Dio3 Dkk3 Dpep1 Dppa3 Dpysl3 E130102H24Rik Ednrb Efemp2 Efhc1 Efs Egfl7 Lbp Emcn Emilin1 Emp2 Eng Entpd2 Entpd3 Nbl1 Epdr1 Epgn Eps8 Ereg Esam F11r
Fam110c Fam110d Fap Fbln2 Fcna Fcrl2 Fermt2 Fgb Fgd6 Fgf7 Fgg Fibin Fkbp10 Fkbp11 Fkbp9 Folr2 Fst Fstl1 Galnt16 Gas6 Gbp3 Gbp4 Gbp5 Gbp7 Gbp9
Gdf10 Gimap9 Gja1 Gm4285 GM9817 Gpc3 Gpihbp1 Gpx3 Gpx7 Gpx8 Grem2 Gstm2 Gstm5 Hc Hexd Hpx Hspb8 Hspg2 Htra1 Hunk Ifnb1 Igfbp1 Igfbp6 Igfbp7 Igtp
Il10 Il12a Il12b Il17rc Il18bp Il1rl1 Il6 Irf3 Isg15 Itgb5 Itm2a Jak3 Kank3 Kit Klrb1b Krt23 Lama4 Lamb1 Lgi2 Lin28a Lmcd1 LOC102637164 Loxl1 Loxl2 Lpin3
Lrrc15 Lrrc17 Ltbp2 Lum Ly6f Maged1 Maged2 Mapk13 Marco Mertk Mfap2 Mfap4 Mfap5 Mgp Mirg Mkx Mmp10 Mmp13 Mmp2 Mmp23 Mmp3 Mpzl1 Mrgprg Mrps28 Ms4a6d
Ms4a7 Ms4a8a Msantd1 Mt2 Mtmr11 Mustn1 Mxra8 Myct1 Myo7a Nat8f5 Neu2 Nid1 Nid2 Nnmt Nos2 Noxred1 Npdc1 Npl Nr1h3 Nrg1 Nupr1 Nxpe5 Oas1f Ogn P3h1
P3h3 Pamr1 Parp10 Pcolce Pcsk6 Penk Pf4 Pgap6 Pgcka1 Phyhd1 Pi16 Plpp3 Pltp Plvap Plxdc2 Rbp4 Pon3 Ppbp Ppic Ppp1r3b Prkd2 Prnd Procr Prokr2 Prrx2
Prxl2c Ptgis Pxdc1 Qpctl Rab5c Raet1a Ramp2 Rarres2 Rasgrp3 Rasl12 Rbp1 Rcn3 Cck Rnase4 Rnaseh2c Rnpep Robo4 Saa1 Saa2 Saa3 Scara3 Scarf1 Scgb3a1 Scimp Sdk1
Selenop Sema3b Serpina3n Serpind1 Serpinf1 Serping1 Serpinh1 Sfrp2 Sfrp4 Sgce Sh3bgrl2 Sh3bp1 Skint3 Slamf9 Slc12a8 Slc16a3 Slc23a3 Slc26a4 Slc28a2 Slc46a1 Slc9b2 Smagp Smpd1 Smpdl3a Snhg18
Snta1 Sox18 Sp3os Sparc Spats2l Spint1 Spon2 Srpx2 St3gal1 Stard8 Steap4 Stimate Sulf1 Sult1a1 Syt11 Tapbpl Tcim Tfr2 Tgtp1 Thbs2 Thbs3 Timp1 Tlr1 Tm4sf1 Tm7sf2
Tmed1 Tmem171 Tmem37 Tnc Tnfrsf18 Tnfsf8 Tnfsf9 Tnrc18 Trem2 Trf Trim69 Trpv4 Tsc22d1 Tslp Ttc8 Twist2 U90926 Uba7 Vasn Vegfc Vegfd Vgll3 Vrk3 Vtn Vwa1
Wwtr1 Xist Zcchc12 Zfp521 Zfp69 Zmynd15

Gene set: Il17rc KO mouse GSE48329 sample 2410
Study: GSE48329
